Clofibrate-500 uM in DMSO-Rat-Primary rat hepatocytes-1d
Rattus norvegicus, Enrichr library DrugMatrix

Set type: genes differentially expressed in rat or human cells and tissues after a compound
Resource: https://ntp.niehs.nih.gov/drugmatrix/

Up-regulated or higher (249):
Abcc2, Acaa1b, Acaa2, Acadl, Acadm, Acads, Acox1, Acy1, Adam15, Adh1c, Adora3, Adtrp, Afg3l2, Agt, Ahcy, Ak3, Akr1c14, Akr7a3, Ang, Anp32a, Apcs, Apoc1, Araf, Arap1, Arl6ip5,
Armc10, Asgr1, Atp5mc1, Atp5mc2, Baat, Bnip3l, Bsg, Btbd2, C13h1orf115, C5h1orf174, C9, Capn15, Ccng1, Cd2ap, Cd74, Cdv3l1, Cfl1, Churc1, Cidea, Cideb, Cog2, Col18a1, Comt, Cope, Cops6,
Cox17, Creg1, Creld2, Csad, Csde1, Cxcl11, Cxcl9, Cxxc5, Cyp1a2, Cyp2a2, Cyp2c6, Cyp2e1, Cyp3a18, Cyp3a23-3a1, Ddi2, Ddx24, Dnajc3, Dnase2b, Dnpep, Dynll2, Eef1b2, Eef2, Egln1, Ehhadh, Lbp, Ephx1,
Esd, F10, F5, Fabp1, Fam111a, Fam162a, Fndc3b, Fth1, G0s2, G6pd, Gc, Gclc, Gclm, Gda, Gldc, Glod5, Glul, Gstm1, Gsta3, Gstp1, Gstt3, Gypc, Hadh, Hcfc1r1, Herc4, Hhex,
Hmga2, Hmox1, Hp, Hrg, Hsd17b6, HSD3B, Hspa8, Hspb8, Insig2, Ints13, Irf7, Kcnj8, Kdelr1, Khk, Klf6, Lamp1, Lamp2, Lcn2, Ldhal1, LOC100910973, Lurap1l, Macrod1, Map2k5, Mgat3, Mif,
Mpnd, Mpp1, Mrpl43, Mrpl53, Mrpl9, Mterf4, Mtmr11, Mxd4, Ndufb10, Nlgn2, Nop53, Npm1, Nqo1, Osgin1, Ostf1, Pabir1, Pacc1, Pah, Papolb, Pbld1, Pgk1, Pgrmc1, Phb2, Phlda3, Pigr,
Pkp2, Plin3, Pnpla2, Pon1, Popdc2, Prelid1, Psma4, Psma5, Psmb10, Psmb3, Psmb7, Psmc2, Psmd5, Psme1, Psme2, Psme4, Ptgr1, Ptpn21, Pts, Rarres2, Rbis, Rbm3, Resf1, Retsat, RGD1564906,
Rnase4, Rnf10, Rpl10a, Rpl12, Rps11, Rps17, Rps6, S100a10, Sc5d, Selenbp1, Selenop, Sephs2, Serpina3c, Serpina3m, Serpina3n, Serping1, Sert1, Sft2d2, Shmt2, Skap2, Slc22a1, Slc22a18, Slc2a9, Slc39a4, Slc40a1,
Slc4a4, Smad5, Smox, Sod2, Sorbs2, Spcs3, Srd5a1, Srrm2, Srsf11, Srsf5, Srxn1, Stap2, Stk38, Stx4, Swi5, Tars1, Tbce, Tfam, Tmed9, Tmem128, Tmem176a, Tmem223, Tmem256, Trex1, Trpc4ap,
Tsku, Txn1, Ube2e2, Ube2g2, Ubxn6, Ugdh, Ugp2, Uqcrh, Urod, Use1, Usp3, Usp5, Utp3, Vegfa, Vtn, Wbp1l, Wfdc2, Wsb2, Ybx1, Ypel3, Znrf1, Zwint

Down-regulated or lower (351):
A2m, Abcf1, Abhd17c, Abhd2, Acot13, Acsl4, Acta1, Acta2, Adm, Adss2, Alb, Aldh3a2, Ankrd13c, Anxa1, Anxa5, Aopep, Ap2m1, Ap3m1, Apoa1, Apoa2, Apoe, Arf4, Arfrp1, Arl2bp, Arl8b,
Atp5f1d, Atp5po, Atp6ap2, Atp6v0b, Atp6v1a, Atp6v1f, Avpr1a, Azgp1, Bag2, Bckdhb, Bex3, Bri3, Brox, Btf3, Bzw1, C1qbp, C2, Ca3, Calm2, Carhsp1, Cav1, Cavin3, Ccdc17, Ccdc28a, Ccl2,
Ccn2, Cd63, Cdc42, Cdc50a, Cdh1, Cdh17, Cdipt, Cdr2, Cebpd, Chordc1, Cib1, Cisd1, Clns1a, Clta, Clu, Cnn1, Cnn2, Cnn3, Coa5, Col4a1, Col4a5, Commd8, Cops9, Cox19, Cox7a2l,
Cox7b, Cpb2, Cr1l, Cryab, Cstb, Ctsf, Ctsl, Cuta, Cxcl1, Cyb5a, Cycs, Cyp2c22, Cyp51, Ddx39a, Ddx42, Ddx50, Degs1, Dennd5a, Dis3l, Dlat, Dpp4, Dpp7, Dsp, Dstn, Dusp2,
Dync1i2, Dync1li2, Dynll1, Ebpl, Echdc2, Ehd1, Eif2s1, Eif2s2, Eif3g, Eif4e2, Eif4ebp1, Enpp3, Epcam, Ephx2, Erp29, Fam120a, Fam216a, Fam98a, Fbxl5, Fermt2, Fez2, Fhl2, Fip1l1, Fkbp1a, Flna,
Fnbp4, Gabarap, Gars1, Gbe1, Gchfr, Glb1, Gnb1, Gpm6a, Gpnmb, Grhpr, Grpel1, Gspt1, Gsta2, Guk1, Gusb, Hadhb, Havcr1, Hbs1l, Hexa, Hif1a, Hmgn1, Hprt1, Hspa5, Hypk, Ifrd1,
Ints14, Itih3, Itm2c, Itpa, Kcna2, Klc1, Pnp, Laptm4b, Larp7, Ldha, Lgals3, Lmcd1, LOC120101643, LOC685548, Lrpap1, Lypla2, Lyplal1, Macroh2a1, Man2a1, Manba, Maob, Mat2b, Mbd3, Mdh2, Memo1,
Mfge8, Mfn2, Mgmt, Mgst1, Minpp1, Mpc1, Mrfap1, Mrpl17, Mrpl28, Mrps30, Mrps33, Mrps7, Mtarc2, Myadm, Myh9, Nap1l4, Ndufa5, Ndufb11, Ndufb8, Nedd4, Nedd8, Net1, Nfe2l2, Ninj1, Nipsnap1,
Nme1, Nme2, Npc2, Nptn, Nr0b2, Nudt21, Orm1, Papss2, Pawr, Pdlim1, Pdlim5, Pecr, Pfdn1, Pfdn5, Pgam1, Pgap6, Pigu, Pitpnb, Plaat3, Plat, Plbd2, Plcg1, Plpbp, Plpp2, Poglut1,
Polr2g, Pon2, Ppif, Ppp2cb, Ppp4r3a, Prdx1, Prdx2, Proc, Prph, Prps1, Psat1, Psma2, Psmb2, Psmc1, Psmd2, Psmg1, Ptpn11, Ptprj, Pttg1ip, Puf60, Rab11fip5, Rack1, Rbbp7, Rbm10, Rbm8a,
Rbpms, Rbpms2, Reep6, Rexo2, RGD1309362, RGD1561181, RGD1565157, Rin2, Rmi1, Rnf128, Rnpep, Rnps1, Rpl10, Rpl39, Rpl6, Rps10, Rps19, Rps20, Rps5, Rps8, Rpsa, Rraga, Rras2, Rrp7a, Rybp,
S100a16, S100b, Scp2, Sdcbp, Sdhd, Sec11a, Sec11c, Serpina10, Serpinb9, Skic8, Slc19a1, Slc25a3, Slc31a2, Slc35e3, Slc38a2, Slc38a4, Slc6a18, Sms, Snrnp27, Snrpel1, Snw1, Spp2, Srm, Ssr2, Stip1,
Stk10, Stx6, Sub1, Suclg1, Tacr1, Tagln, Tagln2, Taldo1, Tceal8, Tceal9, Tes, Tgm2, Timcc, Tle5, Tm4sf4, Tmbim6, Tmed10, Tmem14c, Tmem222, Tmem43, Tmem50a, Tmem9b, Tmod3, Tnfrsf12a, Tpm4,
Tprg1l, Tpt1, Trak2, Trappc13, Tsc22d1, Tspan12, Ttc1, Tubb4b, Txndc12, Uba2, Ube2b, Ubr7, UGT1A6, Usp14, Vkorc1, Vps29, Wdr1, Wdr36, Xpo1, Xpo7, Xylb, Ybx3, Yipf5, Zfand6, Zfp36l1,
Zfx
